Organism: Homo sapiens
Source: Enrichr library LINCS L1000 Chem Pert
Set type: genes differentially expressed after treatment with a drug or compound
Resource: https://clue.io/

Up-regulated or higher (74):
ADRA1A, AK2, AK5, AKAP1, ANP32A, AOX1, APBA1, APEH, APMAP, APOBEC3A, APOBEC3B, APOC4, ARFIP1, ARID5B, ASGR2, ATP7A, BAZ2A, BCL6, BRCA2, BTBD2, BUB1, C14orf93, CALCB, CCL18, CD6,
CDC14B, CERS4, CLOCK, CLSTN3, CYP1A2, CYTH1, DDX6, DNAJA2, EDA, EDA2R, ELAVL4, EPB41L3, EPS15, EPS8, ERAL1, ESR1, FAM184A, FBXL12, GTF2H2B, HNF4A, IFNA2, IL16, KANSL1L, KHSRP, KIF1B,
KRT4, LAP3, LGI1, LSM14A, NOL3, NPEPL1, NPRL2, NQO2, NTRK2, NUDT7, PGM1, PKLR, PMP22, RAB11FIP2, RASGRF1, REEP4, RGS5, RNF34, RPL18, SMNDC1, TRIM13, WIPF2, WNT7A, WSB2

Down-regulated or lower (69):
FDFT1 SNX6 IGF2R NOS3 IGFALS TFAP2A GAPDH CALY CDKN2D CD8B LTBR API5 COX7C ADCY2 ATP6V0A1 AKT1 ARID1A LINC01565 DKFZP434A062 ULK2 CFLAR NPR2 ADCK2 ADARB1 COCH
CA14 IL20RA COQ6 MBNL1 ADAM23 ABCA5 RECK NUS1P3 ABCA6 CPNE6 BCAR3 ABCB6 KRT13 MAPKAPK2 NR3C1 PTPN2 AGTR1 RAC2 SLC37A4 CCR1 RGS9 FASTKD1 KRT12 CTRL PROS1
APOA1 CHRNA4 WWC2 PIGB TRAPPC6A CAPN9 BBIP1 NOX4 EID1 CMAS PHC1 IGFBP3 ADGRA2 IMPDH1 BICD1 CALU F3 TXNRD1 CDV3

Set: CPC003 HCC515 24H-flunisolide-10.0
